AA-56-QO38_0.1uM
Homo sapiens, Harmonizome dataset NIBR DRUG-seq U2OS MoA Box Gene Expression Profiles

Dose=0.1uM, (2-(2',6'-Dimethoxy)phenoxyethylamino)methylbenzo-1,4-dioxane, alpha1-Adrenoceptor Antagonists targeting ADRA1B (Novartis, 5685)

Link: https://pubchem.ncbi.nlm.nih.gov/compound/5685
Set type: drug perturbation
Association: gene-drug perturbation associations by differential expression of gene following drug perturbation
Measurement: gene expression by RNA-seq

Increased expression (21):
GAPDH, RPL35, APRT, CSNK2B, VTA1, C19orf33, ROMO1, DNAJC8, LSM7, RPL37, RPS21, RPS29, SSR4, RPL19, TIMM8B, CRYAB, NT5C, RPL23, APOBEC3B, ELF3, RPLP1

Decreased expression (6):
CAPN10, ARAP1, AGPAT1, DHRS2, MAF1, SLC39A13
